GPR56 knockdown 96h A549
Homo sapiens, Enrichr library L1000 Kinase and GPCR Perturbations

Set type: genes differentially expressed after knockdown, knockout, mutation or overexpression of the named gene
Resource: https://clue.io/

Up-regulated or higher (300):
IGHG1 PCDHB11 CELF3 SYT12 AKAP6 MIP ADAM11 ARPIN TBCC GRM6 FOXE3 LOC100127886 KCNJ9 PHAF1 KIF25-AS1 EDA ADGRB3 HPS1 KIRREL1 FBXO4 FOXD3 GP5 CYSLTR1 STAMBPL1 PRDM10
FLJ21369 POU1F1 C3orf18 ZNF407 DOCK5 MMP26 NR5A1 USH2A GRIP2 SRGAP3 TMEM94 OPRM1 MAP2K7 RAVER2 NPHP1 SIGLEC7 CD2BP2 HECW1 LAMB4 KIAA1654 KCNAB3 DRD3 COL19A1 GDF5 KIR3DX1
MED25 CREBL2 DIAPH2-AS1 INVS IFNA16 THRB APOL5 GNGT1 TIGD6 FOXN3-AS2 PRO2012 KDM4A AGFG2 CACNA1G PRO2964 HEXA-AS1 GRIN2B FCGR1A MGC4859 ZNF214 LOC730227 MTRF1L AFF2 HEXA SCAND2P
PPP1R3A GRIA1 SLC67A1-AS RREB1 ARHGEF11 ZNF780B KCNJ13 TLL1 RPS6KA6 SMIM2 GALR1 OSBPL10 IL1RAPL2 GPR22 SPTBN4 PDE6C TNFRSF4 ERC1 KRT19P2 CLCN7 PCDHGA3 HOXD3 H2AC15 RXRB TAS2R8
FLJ42627 SIAH1 SCN11A DLGAP1 TAS2R7 PRDM9 H2BC13 GPR31 ARL15 ERC2-IT1 LLPH VPS13C SLC2A11 GNRHR C5AR2 RNF5 WSCD2 SLC25A42 PRY KLHL28 TRMT9B NR2E3 AKIRIN2-AS1 LOC57399 SGCD
LPAR4 DKFZP434C153 SLC25A30 RLBP1 SLC38A7 SPTLC3 SEMA4F NMBR IGSF9B GRM7 BTN2A3P FER1L4 PI4K2A CACNG2 NR6A1 ITSN1 LOC51145 CRHR2 PKNOX2 SLC8A1 TRBC2 CC2D1A MILR1 MROH9 PDE6H
GRID2 HHLA1 ASCL2 FAM204A C9ORF38 BTN2A2 GOLGA6A B3GALT1 PKD2L2 BTRC LOC100507164 RAB6B AVPR1A CD22 ZBTB22 GLRA3 PPP4R4 RGS7 CCDC82 CTAGE11P CSDC2 LINC01565 TLR4 RARS2 YWHAH-AS1
BAIAP2 IFNA2 ZNF471 IQSEC3 HNF4G HCRTR1 FMO6P LOC441204 WT1-AS TACR1 TTC22 SLC24A1 OPRD1 PWAR5 CT55 PAX7 FAABTP PLA2G2F RHD ZNF460 ZNF362 ITGB8 LZTS1 RAB7A HTR1E
C6orf47 MAD2L1BP VHL BRSK2 PTH FAM13C CACNA1C TRPC5 DLK2 VAC14 TAPT1 CCKAR OR2W1 ZNF440 BTK RING1 SLC5A7 CADPS GDF11 VPS50 PIK3R2 TRMT44 IFNA4 MCM3AP CABP5
RFPL1 PCDHA9 RERE PRMT2 BTNL3 URB1 TBX19 CLSPN KCNV1 CHRNB3 SLC66A3 SSX7 TTTY2 NPY2R TNR N4BP1 SLC22A13 PKP2 PRKAG2 HUS1 TATDN2 PCDH11Y CHAT LOC100130331 DNAJC28
TRMT1 GPR25 EXOC7 NECTIN1 CDH20 MYCNOS CSRNP3 SPATA31F2P SLITRK2 FN3K DISC1 PACC1 ZNF446 SORCS3 ZNF81 MTNR1B PAX3 NOL7 DENND6B ATF7IP TAS2R16 IQSEC2 RAP2B KCNH6 TAS2R10
GRM5 CDKL5 SLC22A17 MTMR10 ADGRV1 NOX3 GABRA4 GNB3 LOC100130354 TCL6 RHO TRPM3 CA10 ANKRD34C GH2 VPS11 HYI VENTXP1 TBR1 ZNF821 BTNL2 COQ8B ART1 TRPM1 PBOV1

Down-regulated or lower (300):
LETM1, LDHC, ANGEL2, CYP2A7P1, MAP7D3, CRYBB3, XRCC6, MKRN7P, SNX19, IQCK, EEF1A1, MBD3, PRDM16, FSCN2, PAXIP1, NCAPH2, GMEB1, RPL21, YME1L1, ABCB8, PGK2, DHRS12, SUV39H2, CRACDL, MAP2K4,
FNDC8, PDZD7, ID2B, DYRK1B, SCLY, LPAL2, CLDN14, KCNQ4, SPAG5, LOC100129250, PHF8, AMACR, CYP20A1, SLC25A15, MAP6D1, RIF1, FZR1, SAA3P, TFDP3, RPS12, TM9SF2, CHAF1A, MKRN3, SLC9A8, PSPN,
EDRF1, TEDAR, FRMD8, RPL7A, USP46, TNP1, SBF1, MTERF4, MLEC, HMGB1, NRF1, LOC100294145, RPS4X, LFNG, DCAF15, CHRNG, NUP50, ZCWPW1, TUBA1C, IL21, FANCA, AVP, USP19, ATG10, SNTG2,
SDHB, E2F1, RPL13A, TAF7L, INTS1, AVPR2, S100A5, PEX16, KHDC4, DPF1, RPS7, OSBP, ZNF639, CDC25C, ATP6V0A2, RASGRP2, ZNF133, DSCC1, NME1, NUP155, ABI2, LRRC47, CHRNA10, RPS29, RPS13,
ST7L, AURKC, RNF121, DCAKD, RPS10, MYH15, ETV2, BTAF1, P2RX3, CEP43, CLCN2, ACVR1B, SKP1, PLK4, HABP4, THOC2, GLOD4, RPS18, NUP188, PRCP, RPS20, SHCBP1L, IPO5, CHMP1A, ATG13,
TEX28, CYCS, ZNF143, GRTP1, TIMM9, EIF4ENIF1, SMAD9, NOLC1, TOMM22, IPPK, RANGAP1, TLE6, GTSE1, EXOSC2, DDO, TULP2, LOC441601, C1QBP, GLUD1, CENPO, TMSB10, SNRNP200, LOC400084, RBM39, ADNP2,
CDC25B, GCAT, OR2H2, WDR76, POLR3F, ERG, BUB1, SHPK, CT62, SRRM1, PHF7, OTUD7B, CLCN1, ADGRG1, ICMT, AKAP4, G6PD, ASTE1, SREBF2, TXLNA, TSKS, LIMK1, RFC3, IFT122, THRAP3,
CSTF3, CCIN, SEC23B, KLHL12, PGAM1, PBX2, SMAD6, CACTIN, TUBA3C, RPL13, KDELR2, DLX6, CCT8L2, RPL30, RGR, COPS7B, STMN3, SEC23IP, PIK3R4, GMCL1, ASB1, TOP3A, KDM3B, ZC3H7B, RPN1,
CCDC15, NUP214, U2SURP, ZNF200, HNRNPU, PEF1, GSTT4, SGTA, SNRNP40, IVD, CREBZF, AGFG1, TBL2, KCNJ14, OPRL1, NCLN, FGF6, LDHAL6B, IRGC, SPAG11A, PDHA2, RPL27, AHCYL1, PKP4, RPLP1,
KLK14, KSR1, PRKACG, RPS19, KDM4D, BAG5, SAFB2, PPP4R2, GRIP1, CNOT9, TRAIP, H2AP, SMC4, PRPS1L1, SUPT20H, POU3F2, OXCT2, USPL1, BAZ1B, HMGXB4, PARP1, EEF1G, GEMIN2, CLUH, ZNF16,
RPL18, NOCT, BAZ2A, RPL9, TPT1, RAD54L2, POLDIP3, TDRD1, ACTL7B, RPL23AP53, SNRPD3, AKTIP, MLL4, SPATA2, ADGRF1, F11, FUT7, MRPL49, KLKB1, ACOX2, ZNF473, ITGB5, ARL3, PEX1, NOL12,
HAUS5, INTS6, RPL24, NEIL3, GNAS, ATF6B, CDK10, DHX35, AKAP11, RPS6, PRM1, ZNF839, CHRD, CHTOP, DYRK1A, ZBTB5, FOLR3, PRAMEF12, GLUD2, PLA2G6, ZNF467, CNGB3, ZBTB32, ELAC2, PAX1
